Organism: Homo sapiens
Source: Harmonizome dataset LINCS L1000 CMAP CRISPR Knockout Consensus Signatures
Set type: gene perturbation
Association: gene-gene associations by differential expression of gene A following perturbation of gene B
Measurement: gene expression by L1000 assay

Increased expression (250):
RPS4Y1, IFI6, ISG15, CCL20, IFI27, F2RL1, CNPY3, TIMM22, EIF1AY, IFIT1, ASS1, ATF3, KDM5D, SPINK1, IFI44L, DEFB1, PEG10, CXCL8, LYPD1, SSBP2, DOK5, MX1, AKR1C2, MCUR1, RPS27L,
OAS1, FN1, MATN2, ARMCX6, IFI44, PECR, THBS2, ICAM2, EYA2, TYRP1, AHR, PHLDA1, HAL, BPHL, CXCL2, ITGAV, DHDDS, HTRA1, CDKN1A, RXYLT1, DSP, THBS1, ZIC1, JAG1, H2AC6,
TUBB2A, SQSTM1, ABCG2, KLF6, NOTCH3, FABP1, EIF4E2, MX2, LRRC17, SGCE, ERBB3, HOMER2, HSPA1A, GTF2H2B, PLK2, GPR137B, IRF7, H2AZ2, MAGT1, LSM5, PEX2, SMAD3, SYBU, GAS2, AFP,
FIS1, AKR1C1, TSPAN3, IFIT3, LYPLA1, FGB, MEIS1, YWHAZ, RHOC, LAGE3, REEP5, LRRFIP1, ZC2HC1A, BBLN, NDUFB7, NELFE, ACTA2, MEA1, ATOX1, MAB21L2, RAP1B, TM4SF1, AQP3, TNFRSF10B, ZMAT3,
SPRED2, NVL, PALMD, STAB1, CRYAB, OAS2, MDK, CRIP1, BTG3, DDX3Y, UCP2, AP3S1, SKIC2, GUSBP3, IFIT2, TUBB2B, PMEL, DDIT3, MRPS18A, PHLDA2, CLIC1, FAM110B, NPIPB3, RNASET2, SH3BP4,
PDLIM1, S100A10, LCN2, PABPC3, CD9, PFDN4, TFPI, ACAN, SERINC5, GGH, GBA1LP, DMAC2L, AKR1C3, GTF3A, SP110, HNRNPL, CD93, CASP2, OSBPL8, RNF5, SPON2, MAOB, PSMD10, NREP, LYRM4,
KIF3B, FST, METTL5, MIR22HG, ITM2C, NUTF2, GNMT, TMEM140, RGS4, FGL1, NNAT, YBX1, H2BC5, ANKRD11, COA3, SERPINA7, APOC2, RNF128, DHRS2, CROT, SPATS2L, COG7, IL6R, LORICRIN, GARRE1,
ODC1, CYTL1, HPRT1, CGRRF1, PFKP, GDF15, ID3, KCTD12, NEK3, PLPPR1, GMFB, CAPRIN2, HSPB1, GOLT1B, ADAMTS1, SNRPG, BHMT, PIPOX, PGAM1, PRDX4, SH3BGRL3, ELN, NEU1, TRIM8, CDH6,
LIF, TCEAL1, PIEZO2, FKBP9, S100A11, IFT20, BIRC2, IER5, BAAT, NPR1, ITPRID2, SLC35A3, SEMA5A, SLC25A16, LYRM1, TP53TG1, TMEM14B, GUK1, DCT, DDX11, RAMP2, COPZ2, PITX3, OASL, FAM107A,
GNAS, UCHL1, ASB8, C19orf53, LMNA, OLFML2A, CLEC3B, IL1RAP, SKP1, ALB, TAPBP, AHSG, POLR2F, PLEKHA5, KLF11, NUDT4, APOLD1, FGA, DDAH2, MGMT, HMGCS1, TSNAX, CRIPT, QPRT, PLGRKT

Decreased expression (250):
MAP7, LTF, DNAJA3, RAD23B, CA2, S100A8, XIC, ALDH1A1, CXCL9, BASP1, SFRP1, TLE4, TFF1, ARNT2, HS2ST1, IRS2, TMEM158, TPD52L1, SLC16A1, MNDA, GBP1, S100A12, TSPYL5, SERPINB5, S100A9,
SCD, SRC, AZGP1, ACTN1, PBX1, ZDHHC11, CHST2, ALDH3A1, PRMT1, MMP12, ELANE, HOXC6, CHI3L1, GOLM1, DSG3, PAN2, GABRP, CD40, SLC6A8, PHACTR2, ECHDC2, PTCH1, KRT15, TFF3, CSRP3,
FASN, TNFAIP2, FABP4, DGKZ, CCL8, TAF15, GZMK, TXNIP, SIRPA, ACP2, METRN, GANAB, C1R, GZMA, DNMT1, HSD17B6, GNA11, DDAH1, MTHFD1, SLC2A5, FCN1, CCL19, GRIA2, WASF1, PPL,
ADAMDEC1, MFAP5, CDS1, SRRM2, MS4A3, HERC2, MDFIC, FBXO11, MAP3K5, ZCCHC14, ANXA3, PSCA, NDNF, ABAT, PIN1, CADPS2, DLST, PRF1, KANK1, SUB1, GZMB, PAX5, PSMD3, LGR5, ACADVL,
SIAH2, PRTN3, POMZP3, DDR2, SLC39A8, LRP5, SREBF1, CXCL11, PLA2G7, AGR2, MPO, MMP9, PFKM, PTGER4, PRPF19, LRIG1, TUBA4A, CD320, CRISP3, MEX3D, SLC35E2B, CACNA2D2, CAMKK2, FADS1, GLUL,
PRDX2, PRKD3, SLC1A3, RARRES1, PDAP1, FGL2, MS4A1, TMPRSS2, SFRP4, ABLIM1, SOCS1, CLEC10A, MFHAS1, S100P, SRSF1, RGS13, PURA, STOM, FBLN5, USP7, DRAM1, PTK2, FEM1B, SEC14L1, PSD3,
CEACAM6, PSTPIP2, IRF8, TNPO2, ORC1, RNF146, FGFR3, CEACAM8, MARCKS, CCP110, CYFIP1, CCL5, TCN1, RNASE2, PCNT, TGM2, GALNT7, ACSL1, CLCA2, OGDH, SLCO4A1, PGD, RAD23A, SRRM1, G6PD,
CA3, UBAP2, AHCYL1, CCR2, GOLGA8A, LMNB2, CDCP1, NASP, ATP10D, TCERG1, DSC2, NRGN, ATP6V1D, SLC7A1, CLDN1, MBOAT2, IDO1, AFG2B, DHCR24, GAS1, LMNB1, ADCY9, SMC1A, DLD, PDXDC1,
SLC31A2, SKP2, CRKL, PROCR, GPD1L, HIRA, PAFAH1B1, BCL6, NCKAP1L, H1-0, C3, LMAN1, CLIC2, NR2F1, MLXIP, FGD6, EXPH5, TOP2A, TMPRSS11E, UBE2I, LONP1, GAL, UNC13B, SFTPD, CXCL1,
ROR2, FBXL5, SOD2, PCSK6, U2AF1, FADS3, RBM38, GCNT1, HSF2, MSL1, DUSP1, E2F8, ELOVL5, NDST1, PPP1CC, ELP5, ANP32A, IL13RA2, PACSIN3, CHIT1, INPP4A, C1QA, NSMF, MTCL1, CDC7

Set: KCNJ8
potassium channel, inwardly rectifying subfamily J, member 8. Potassium channels are present in most mammalian cells, where they participate in a wide range of physiologic responses. The protein encoded by this gene is an integral membrane protein and inward-rectifier type potassium channel. The encoded protein, which has a greater tendency to allow potassium to flow into a cell rather than out of a cell, is controlled by G-proteins. Defects in this gene may be a cause of J-wave syndromes and sudden infant death syndrome (SIDS). [provided by RefSeq, May 2012] (NCBI Entrez Gene Database, 3764)
Link: https://ncbi.nlm.nih.gov/gene/3764
